MAP2K6 siRNA 48 hrs GSE53668 mcf7:276
Homo sapiens, Enrichr library MCF7 Perturbations from GEO

Study: GSE53668
Set type: genes differentially expressed in MCF7 cells after a perturbation
Resource: http://www.ncbi.nlm.nih.gov/geo/

Up-regulated or higher (258):
ACTB, ACTL6A, ADI1, AGR3, ALCAM, AMIGO2, ANP32B, APEX1, ARL6IP1, ARLN, ARMCX6, ARPC3, ATP1B1, ATP5F1E, ATP5ME, AURKA, BAG3, BASP1, BATF, BCAS2, BEX3, BOLA2, C17orf58, C2orf69, CA2,
CAV1, CBX1, CBX4, CCNB1, CD24, CDK4, CDKN1B, CELSR2, CEP15, CHSY1, CKS2, CLIC3, CMC1, COPS5, COX6A1, COX6C, COX7A2, COX7C, COXFA4, CYB561, DBI, DCAF6, DDR1, DHCR24, DKK1,
DLST, DYNC2I2, EEF1A1P9, EEF2, EIF4A1, EIF4A2, EIF4G1, EMP2, ERMP1, ERP29, EVL, FTH1, FTH1P5, GALNT11, GAPDH, GATA3, GFRA1, GGCT, GINS1, GNAS, GNG5, GNPNAT1, GPD1L, GRHL2, H1-0,
H1-2, H2AC6, H2AX, H2AZ1, H2BC12, H2BC12L, H2BC5, H2BC8, H2BC9, H3-3B, H3P6, HDAC1, HINT1, HMCN1, HMGB1, HMGB2, HMGB3P1, HMGN1, HMGN2, HNRNPA0, HNRNPA1P10, HNRNPA3, HOXC6, HSPA5, HSPA8,
IMP3, INSIG1, IRS1, ISOC1, KIF20A, KLF10, KRT18, LAMTOR1, LAMTOR4, LAPTM4A, LDOC1, LGALS1, LGALS3, LINC01003, LMNB1, LPCAT1, LRP11, MAGOH, MBOAT1, MELK, MGST1, MIR1244-3, MLPH, MPLKIP, MRFAP1,
MRPS21, MSMO1, MT-ATP6, MT-CO1, MT-CO2, MT-CO3, MT-ND3, MT-ND4, MT2A, MTHFD1, MYL6, MYO5C, NDUFC2, NFKBIA, NHERF1, NICOL1, NPC2, NPDC1, NPY1R, NR2F2, NSUN2, NUCKS1, ORC6, PAK1IP1, PAPSS2,
PARD6B, PCBP1, PCNA, PDCD10, PDCL3P4, PDZD11, PFN1, PIGW, PKIB, PLK2, PPIC, PRMT6, PRR11, PRR13, PRR15L, PSMD6, PTMA, PTMAP5, RAB13, RAD23B, RFC4, RNFT1, RPA3, RPL12, RPL13A,
RPL23A, RPL24, RPL30, RPL32, RPL34, RPL36A, RPL36AL, RPL37A, RPL39, RPL41, RPL7, RPL7A, RPS13, RPS15A, RPS16, RPS20, RPS25, RPS26, RPS27A, RPS29, RPS3A, RPS5, RPSA, RRM2, RSRP1,
RUMY4, S100A11, SACK1D, SCRN1, SDCBP, SERF2, SERPINA3, SERPINH1, SFXN2, SH3BGRL, SKA2, SLC16A6, SLC19A2, SLC25A5, SLC39A6, SMIM14, SNHG1, SNHG8, SNRPE, SRP9, STRA13, SURF1, TBC1D9, TFF1, THOC7,
TK1, TMA7, TMEM106C, TMEM14A, TMEM14B, TMEM150C, TMEM184C, TMSB10, TMSB4X, TPBG, TPD52L1, TPT1, TPX2, TRMT5, TSPAN13, TUBA1B, TUBB, TUBD1, TXNIP, TYMS, UBB, UBC, UBE2C, UBE2T, UBP1,
UHRF1, UNG, WAC-AS1, WDR82, YWHAG, ZFP36, ZNF367, ZNG1A

Down-regulated or lower (342):
ADRM1, AHCY, AHSA1, AKR1C2, ALG8, ALYREF, AMZ2, ANXA2, AQP3, ARF4, ARL8B, ARPC1A, ARPC2, ASNSD1, ATF4, ATOSA, ATP2B1, ATP5F1B, ATP5MG, ATP5MK, ATP5PB, ATP6V0B, ATP6V0D1, ATP6V1G1, BAZ1A,
BCAP31, BCAS3, BLOC1S2, BOLA3, BRK1, BUD31, BZW1, BZW2, C19orf33, C6orf62, CAP1, CAPNS1, CCNC, CCND1, CCT2, CCT3, CCT7, CCT8, CDC26, CDC37, CDK2AP1, CDKN1A, CEBPB, CFL1, CHCHD1,
CHCHD2, CHMP2B, CHURC1, CIB1, CLDN7, COPS2, COX5A, COX6B1, COX8A, CSK, CSNK2B, CXXC5, CYC1, DAD1, DAP3, DBF4, DCPH1, DCTPP1, DDB1, DDIT4, DDX1, DDX21, DEK, DLD, DLGAP5,
DNAJA1, DNAJB11, DYNC1I2, DYNLL2, DYNLT1, DYNLT3, EBNA1BP2, EBPL, EEF1A2, EEF1B2, EIF2S1, EIF2S2, EIF3B, EIF3CL, EIF3E, EIF3G, EIF3H, EIF3I, EIF5, EIF6, ELOB, EMC4, EMC6, EMC8, ENO1,
ENOPH1, EPB41L4A-AS1, EPRS1, ERH, ERRFI1, ETF1, ETFA, FHL2, GALNT7, GARS1, GAS5, GDF15, GDI2, GET1, GHITM, GLO1, GNG10, GSTM3, H4C3, HIF1A, HLA-A, HSD17B10, HSP90AA1, HSP90AB1, HSPA1A,
HSPA1B, HSPB1, HSPH1, IARS1, ID1, ID2, ID3, IER3, IFRD1, ISCU, ISG15, ITGAV, JTB, KARS1, KIF5B, KTN1, LAPTM4B, LDHA, LITAF, LSM1, MAGED1, MAP1LC3B, MAPK6, MDH2, METTL5,
MICU2, MIF, MMADHC, MOB4, MRPL10, MRPL24, MRPS23, MT-ND2, MTIF2, MYC, MYL12A, MYO1B, NAE1, NARS1, NBPF10, NBPF11, NBPF14, NBPF15, NDUFAB1, NDUFB11, NDUFB3, NDUFB9, NDUFS2, NEDD8, NET1,
NHP2, NMD3, NME1, NOL11, NOP10, NOP58, NOPCHAP1, NPM1, NRAS, NRCAM, NRIP1, NSA2, NT5C3B, NUCLEOLIN, NUTF2, ODC1, PCNP, PEDS1, PGAM1, PHB2, PMEPA1, POLE3, POLR2B, POLR2G, POLR2I,
POLR2J, POMP, PPA1, PPP1CA, PPP2CB, PPP4C, PRELID1, PRELID3B, PRMT5, PRPF40A, PSMA1, PSMA4, PSMA6, PSMA7, PSMB3, PSMB4, PSMB6, PSMC1, PSMC3, PSMC5, PSMD12, PSMD14, PSMD2, PSMD3, PTGES3,
PTP4A2, PTPRK, PTTG1IP, PUF60, RAB1A, RAB31, RAB5A, RAP1B, RARS1, RBM34, RBM4, RHOC, RNASEH2A, RNASEK, RNF139, RNPS1, RPL13AP6, RPL27, RPL28, RPL29, RPL36, RPL6, RPL9, RPN1, RPN2,
RPP40, RPS12, RPS14P3, RPS2, RPS28, RPS6KB1, RRAGA, RSL24D1, RTRAF, S100A13, S100P, SAT1, SCYL2, SDC4, SEC13, SEC61B, SELENOS, SEM1, SERINC5, SET, SETP4, SLC12A2, SLC25A6, SLC7A5, SLIRP,
SNHG32, SNHG6, SNRPA1, SNRPB, SNRPB2, SNRPC, SNRPG, SOD1, SPINT2, SRP14, SRP19, SRSF9, SSB, STAG2, STARD7, STIP1, STRAP, SUB1, SUCO, SUPT4H1, SYAP1, SYPL1, TAGLN2, TALDO1, TATDN1,
TAX1BP1, TGFBI, TIGAR, TIMCC, TIMM10, TIMP3, TKT, TMEM123, TMEM126A, TMEM203, TMEM258, TMX1, TNFRSF12A, TP53INP1, TPD52, TPD52L2, TRAPPC5, TRIAP1, TUBB3, TUFT1, UBA2, UBE2E1, UBE2M, UBE2S, UBL3,
UBQLN1, UQCR10, UQCRH, UQCRQ, VAMP7, VDAC2, VPS25, WDR43, WDR83OS, YBX3, YWHAB, YWHAZ, ZC3H15, ZFAND1, ZFAND2A, ZFAS1, ZSWIM6
